Set: NVP-BHG712_RPMI-7951
Species: Homo sapiens
Database: Harmonizome dataset Tahoe Therapeutics Tahoe 100M Perturbation Atlas
Description: NVP-BHG712 perturbation in RPMI-7951 cell line (Tahoe Therapeutics)
Set type: drug perturbation
Association: gene-drug perturbation associations by differential expression of gene following drug perturbation
Measurement: gene expression by RNA-seq

Increased expression (100):
- B2M (beta-2-microglobulin)
- PALM2AKAP2 (PALM2 and AKAP2 fusion)
- SPARC (secreted protein acidic and cysteine rich)
- HLA-B (major histocompatibility complex, class I, B)
- PSD3 (pleckstrin and Sec7 domain containing 3)
- CDH13 (cadherin 13)
- ASPH (aspartate beta-hydroxylase)
- AGAP1 (ArfGAP with GTPase domain, ankyrin repeat and PH domain 1)
- ANXA2 (annexin A2)
- TMEM178B (transmembrane protein 178B)
- HLA-A (major histocompatibility complex, class I, A)
- NRP1 (neuropilin 1)
- SERPINE1 (serpin family E member 1)
- APCDD1L (APC down-regulated 1 like)
- ITPR1 (inositol 1,4,5-trisphosphate receptor type 1)
- IGFBP3 (insulin like growth factor binding protein 3)
- MAGI2 (membrane associated guanylate kinase, WW and PDZ domain containing 2)
- COL1A2 (collagen type I alpha 2 chain)
- TGFBI (transforming growth factor beta induced)
- IQCJ-SCHIP1 (IQCJ-SCHIP1 readthrough)
- HDAC9 (histone deacetylase 9)
- LOXL2 (lysyl oxidase like 2)
- NAV1 (neuron navigator 1)
- SP100 (SP100 nuclear body protein)
- SPTBN1 (spectrin beta, non-erythrocytic 1)
- DST (dystonin)
- COL5A1 (collagen type V alpha 1 chain)
- SLC6A6 (solute carrier family 6 member 6)
- AKAP12 (A-kinase anchoring protein 12)
- FHIT (fragile histidine triad diadenosine triphosphatase)
- ECE1 (endothelin converting enzyme 1)
- ANGPTL4 (angiopoietin like 4)
- ZBTB38 (zinc finger and BTB domain containing 38)
- HIVEP3 (HIVEP zinc finger 3)
- LRRFIP1 (LRR binding FLII interacting protein 1)
- TPM1 (tropomyosin 1)
- CTSB (cathepsin B)
- SMYD3 (SET and MYND domain containing 3)
- FRMD4A (FERM domain containing 4A)
- PLEC (plectin)
- MTSS1 (MTSS I-BAR domain containing 1)
- VEGFA (vascular endothelial growth factor A)
- HMGA2 (high mobility group AT-hook 2)
- SPOCK1 (SPARC (osteonectin), cwcv and kazal like domains proteoglycan 1)
- WWTR1 (WW domain containing transcription regulator 1)
- KCNMA1 (potassium calcium-activated channel subfamily M alpha 1)
- LAMC1 (laminin subunit gamma 1)
- RPL35A (ribosomal protein L35a)
- GLIS3 (GLIS family zinc finger 3)
- HLA-C (major histocompatibility complex, class I, C)
- SLIT2 (slit guidance ligand 2)
- COL5A3 (collagen type V alpha 3 chain)
- SVIL (supervillin)
- DCBLD2 (discoidin, CUB and LCCL domain containing 2)
- LOC112694756 (uncharaterized LOC112694756)
- EXT1 (exostosin glycosyltransferase 1)
- EIF2AK2 (eukaryotic translation initiation factor 2 alpha kinase 2)
- HPCAL1 (hippocalcin like 1)
- PITPNC1 (phosphatidylinositol transfer protein cytoplasmic 1)
- ACTG1 (actin gamma 1)
- RNF213 (ring finger protein 213)
- LRMDA (leucine rich melanocyte differentiation associated)
- ITGA1 (integrin subunit alpha 1)
- PDLIM5 (PDZ and LIM domain 5)
- NRIP1 (nuclear receptor interacting protein 1)
- SLFN5 (schlafen family member 5)
- CHST11 (carbohydrate sulfotransferase 11)
- SMAD3 (SMAD family member 3)
- PARP14 (poly(ADP-ribose) polymerase family member 14)
- ITGA3 (integrin subunit alpha 3)
- HIVEP2 (HIVEP zinc finger 2)
- IFI6 (interferon alpha inducible protein 6)
- PLAT (plasminogen activator, tissue type)
- DHRS3 (dehydrogenase/reductase 3)
- COL6A1 (collagen type VI alpha 1 chain)
- BICD1 (BICD cargo adaptor 1)
- PTPRE (protein tyrosine phosphatase receptor type E)
- EIF4G3 (eukaryotic translation initiation factor 4 gamma 3)
- C1S (complement C1s)
- FBN1 (fibrillin 1)
- LPP (LIM domain containing preferred translocation partner in lipoma)
- PHC2 (polyhomeotic homolog 2)
- FBXL7 (F-box and leucine rich repeat protein 7)
- EGFR (epidermal growth factor receptor)
- INTS6 (integrator complex subunit 6)
- RPL37A (ribosomal protein L37a)
- EGR1 (early growth response 1)
- DIP2C (DIP2 acetate--CoA ligase C (putative))
- MACF1 (microtubule actin crosslinking factor 1)
- ZBTB20 (zinc finger and BTB domain containing 20)
- IGFBP7 (insulin like growth factor binding protein 7)
- ZSWIM6 (zinc finger SWIM-type containing 6)
- UTRN (utrophin)
- NPAS2 (neuronal PAS domain protein 2)
- ZC3HAV1 (zinc finger CCCH-type containing, antiviral 1)
- GFPT2 (glutamine--fructose-6-phosphate transaminase 2)
- HLA-E (major histocompatibility complex, class I, E)
- HERC4 (HECT and RLD domain containing E3 ubiquitin protein ligase 4)
- COL4A2 (collagen type IV alpha 2 chain)
- RALY (RALY heterogeneous nuclear ribonucleoprotein)

Decreased expression (100):
- GAPDH (glyceraldehyde-3-phosphate dehydrogenase)
- VIM (vimentin)
- HSPA5 (heat shock protein family A (Hsp70) member 5)
- ZNF292 (zinc finger protein 292)
- MT2A (metallothionein 2A)
- FNDC3B (fibronectin type III domain containing 3B)
- CXCL8 (C-X-C motif chemokine ligand 8)
- TIMP3 (TIMP metallopeptidase inhibitor 3)
- PGK1 (phosphoglycerate kinase 1)
- HSP90B1 (heat shock protein 90 beta family member 1)
- GOLGA4 (golgin A4)
- NAMPT (nicotinamide phosphoribosyltransferase)
- RBM39 (RNA binding motif protein 39)
- CENPF (centromere protein F)
- UBC (ubiquitin C)
- GBE1 (1,4-alpha-glucan branching enzyme 1)
- STC1 (stanniocalcin 1)
- HIF1A (hypoxia inducible factor 1 subunit alpha)
- PTMA (prothymosin alpha)
- FN1 (fibronectin 1)
- TPX2 (TPX2 microtubule nucleation factor)
- TOP2A (DNA topoisomerase II alpha)
- SMC4 (structural maintenance of chromosomes 4)
- H1-0 (H1.0 linker histone)
- SETD5 (SET domain containing 5)
- UBR5 (ubiquitin protein ligase E3 component n-recognin 5)
- RAD21 (RAD21 cohesin complex component)
- KDM3A (lysine demethylase 3A)
- ANLN (anillin, actin binding protein)
- GARS1 (glycyl-tRNA synthetase 1)
- POTEF (POTE ankyrin domain family member F)
- PKM (pyruvate kinase M1/2)
- THBS1 (thrombospondin 1)
- FKBP1A (FKBP prolyl isomerase 1A)
- XPO1 (exportin 1)
- MKI67 (marker of proliferation Ki-67)
- PTPN14 (protein tyrosine phosphatase non-receptor type 14)
- HSP90AB1 (heat shock protein 90 alpha family class B member 1)
- ARL6IP1 (ARL6 interacting reticulophagy regulator 1)
- CALU (calumenin)
- HMGB2 (high mobility group box 2)
- TFG (trafficking from ER to golgi regulator)
- HNRNPA2B1 (heterogeneous nuclear ribonucleoprotein A2/B1)
- CALM2 (calmodulin 2)
- KMT2E (lysine methyltransferase 2E (inactive))
- ELL2 (elongation factor for RNA polymerase II 2)
- SEPTIN7 (septin 7)
- BRWD3 (bromodomain and WD repeat domain containing 3)
- NUCKS1 (nuclear casein kinase and cyclin dependent kinase substrate 1)
- RAB1A (RAB1A, member RAS oncogene family)
- COPA (coat protein complex I subunit alpha)
- DSCAM (DS cell adhesion molecule)
- NDRG1 (N-myc downstream regulated 1)
- DIAPH3 (diaphanous related formin 3)
- RTN4 (reticulon 4)
- UBA6 (ubiquitin like modifier activating enzyme 6)
- TBL1XR1 (TBL1X/Y related 1)
- PABPC1 (poly(A) binding protein cytoplasmic 1)
- ITGB1 (integrin subunit beta 1)
- YWHAZ (tyrosine 3-monooxygenase/tryptophan 5-monooxygenase activation protein zeta)
- SRP54 (signal recognition particle 54)
- GPCPD1 (glycerophosphocholine phosphodiesterase 1)
- CTNNB1 (catenin beta 1)
- EYA1 (EYA transcriptional coactivator and phosphatase 1)
- OGA (O-GlcNAcase)
- QKI (QKI, KH domain containing RNA binding)
- CCNL1 (cyclin L1)
- SOD2 (superoxide dismutase 2)
- MCTP2 (multiple C2 and transmembrane domain containing 2)
- SPAG9 (sperm associated antigen 9)
- RNF24 (ring finger protein 24)
- CANX (calnexin)
- SUCO (SUN domain containing ossification factor)
- SEPTIN2 (septin 2)
- LCORL (ligand dependent nuclear receptor corepressor like)
- AP3B1 (adaptor related protein complex 3 subunit beta 1)
- CENPE (centromere protein E)
- ERO1A (endoplasmic reticulum oxidoreductase 1 alpha)
- PDPK1 (3-phosphoinositide dependent protein kinase 1)
- TRA2A (transformer 2 alpha homolog)
- RNMT (RNA guanine-7 methyltransferase)
- DLG1 (discs large MAGUK scaffold protein 1)
- RBPJ (recombination signal binding protein for immunoglobulin kappa J region)
- SEC24D (SEC24 homolog D, COPII component)
- POLR2A (RNA polymerase II subunit A)
- MORF4L1 (mortality factor 4 like 1)
- LMAN1 (lectin, mannose binding 1)
- IER3 (immediate early response 3)
- P4HA1 (prolyl 4-hydroxylase subunit alpha 1)
- HELZ (helicase with zinc finger)
- ATP13A3 (ATPase 13A3)
- SBF2 (SET binding factor 2)
- RLF (RLF zinc finger)
- KDM5B (lysine demethylase 5B)
- PHIP (PHIP subunit of CUL4-Ring ligase complex)
- IFI16 (interferon gamma inducible protein 16)
- ECT2 (epithelial cell transforming 2)
- ZNF654 (zinc finger protein 654)
- KIF4A (kinesin family member 4A)
- EIF4A1 (eukaryotic translation initiation factor 4A1)
